LJP006 MCF10A 3H-AS-605240-1.11
Homo sapiens, Enrichr library LINCS L1000 Chem Pert

Set type: genes differentially expressed after treatment with a drug or compound
Resource: https://clue.io/

Up-regulated or higher (18):
RTN3, HADHA, ID2, PEX11A, TSC22D3, DEFB1, COL1A2, IGFBP7, DDX17, CLU, ITM2A, HOXC6, PIK3R1, ADD3, PAPSS2, RGS4, E2F2, QPRT

Down-regulated or lower (62):
- ARHGEF2 (Rho/Rac guanine nucleotide exchange factor 2)
- DUSP4 (dual specificity phosphatase 4)
- ST6GAL1 (ST6 beta-galactoside alpha-2,6-sialyltransferase 1)
- CNN3 (calponin 3)
- MYBPC1 (myosin binding protein C1)
- ETV1 (ETS variant transcription factor 1)
- NXN (nucleoredoxin)
- HLA-DMB (major histocompatibility complex, class II, DM beta)
- ADORA2B (adenosine A2b receptor)
- GSAP (gamma-secretase activating protein)
- GALNT7 (polypeptide N-acetylgalactosaminyltransferase 7)
- ITGA6 (integrin subunit alpha 6)
- TRIB2 (tribbles pseudokinase 2)
- PTX3 (pentraxin 3)
- TUBB2A (tubulin beta 2A class IIa)
- STEAP1 (STEAP family member 1)
- CD55 (CD55 molecule (Cromer blood group))
- PHLDA2 (pleckstrin homology like domain family A member 2)
- EGR1 (early growth response 1)
- OSBPL10 (oxysterol binding protein like 10)
- FOSL1 (FOS like 1, AP-1 transcription factor subunit)
- DUSP6 (dual specificity phosphatase 6)
- CCL20 (C-C motif chemokine ligand 20)
- SRD5A1 (steroid 5 alpha-reductase 1)
- PDHX (pyruvate dehydrogenase complex component X)
- AZGP1 (alpha-2-glycoprotein 1, zinc-binding)
- DUSP5 (dual specificity phosphatase 5)
- ELK3 (ETS transcription factor ELK3)
- TMEM158 (transmembrane protein 158)
- EGR3 (early growth response 3)
- PDGFA (platelet derived growth factor subunit A)
- TNC (tenascin C)
- RND3 (Rho family GTPase 3)
- HBEGF (heparin binding EGF like growth factor)
- CD74 (CD74 molecule)
- SINHCAF (SIN3-HDAC complex associated factor)
- HMGA2 (high mobility group AT-hook 2)
- SPRY4 (sprouty RTK signaling antagonist 4)
- ZEB1 (zinc finger E-box binding homeobox 1)
- TCIM (transcriptional and immune response regulator)
- FJX1 (four-jointed box kinase 1)
- MYC (MYC proto-oncogene, bHLH transcription factor)
- SYT1 (synaptotagmin 1)
- ADGRG6 (adhesion G protein-coupled receptor G6)
- IER3 (immediate early response 3)
- LRIG1 (leucine rich repeats and immunoglobulin like domains 1)
- TMSB15A (thymosin beta 15A)
- TRIB3 (tribbles pseudokinase 3)
- F2RL1 (F2R like trypsin receptor 1)
- MDK (midkine)
- SYNJ2 (synaptojanin 2)
- EGR2 (early growth response 2)
- PHLDA1 (pleckstrin homology like domain family A member 1)
- MAFF (MAF bZIP transcription factor F)
- SPRED2 (sprouty related EVH1 domain containing 2)
- LTF (lactotransferrin)
- ARL4C (ARF like GTPase 4C)
- HES1 (hes family bHLH transcription factor 1)
- IER2 (immediate early response 2)
- CASP10 (caspase 10)
- SCUBE2 (signal peptide, CUB domain and EGF like domain containing 2)
- GDF15 (growth differentiation factor 15)
